vesicular stomatitis virus (VSV)_mouse_brain_GDS4842_microbe:126
Mus musculus, Enrichr library Microbe Perturbations from GEO

Study: GDS4842
Set type: genes differentially expressed after infection
Resource: http://www.ncbi.nlm.nih.gov/geo/

Up-regulated or higher (320):
Rnaset2b, Egr1, Sbk1, Hmox2, Rpl37rt, Tomm20, Gnai2, Rps15, Hacd2, Bhlhe40, Scg5, Rtraf, Jund, Rpl18, Tjp1, Eif1b, Gm19439, Mpeg1, Gm2710, Rps9, Zbtb11, Ero1a, Gm10268, C4b, Nedd4,
Rad21, Fyttd1, Ino80, Dctn6, Ddx6, Lgals3bp, Stum, Nfkbia, Ndufb6, Slc2a1, Hnrnpab, Rpl9, H2bc4, Pdap1, Lrrc58, Ly6a, Gm3150, Nme2, Xbp1, Ifitm3, Scoc, Gsk3a, Zc3h15, Mctp1, Rpl34,
Cacnb4, Tubb2b, Rtp4, Lasp1, Magi2, Septin7, Hspa5, Celf4, Gm10709, Snap25, Fabp5, Fkbp1a, Rpl27, Gbp7, Malat1, Rab6b, Shisa5, H2-K1, 3110073H01Rik, Psma5, Psma7, Pgrmc1, Itih3, Mdh1, Gm16409,
Resp18, Rpl11, Ifi27, Hspa8, Nr2f1, Rps5, Isg15, LOC100048552, C1qb, Rpl21, Ran, Fam107a, Gng13, Nap1l1, Rps23, Sowaha, Wnk1, Sfr1, Atp6v1d, Psenen, Ccn3, Mat2a, F3, Elob, Bst2,
Olfm1, Pcnp, Cxcl10, Rpl32, Ufc1, Ndufa2, Fbxl16, Rpl13a, Nefm, Gvin1, Taf9-ps, Rsad2, Pink1, Zbtb38, Sparc, LOC100044627, Ndufb4c, Kif5b, Ywhaz, Arxes2, Pcdh8, Prl, Tafa2, Pfdn1, Egr3,
Ifi211, Rps24, Cox5a, Bhlhe22, Ly86, Smarca2, Tmed10, Sem1, H2-Q7, Ndufb10, Cfdp1, Secisbp2l, Gbp10, Abhd3, Rps27a, Eif3e, Skp1, Arhgap5, Xaf1, Rexo2, Gm12508, H2-T23, Ube2d2a, Glod4, Psmd6,
Fos, Rpl14-ps1, Dynlrb1, Rps6-ps4, Tma7, Gbp2, Hsp90ab1, Rps3a1, Sgk1, Dusp1, Ifit2, Gpbp1, Sos2, Snhg8, Kcna2, Glrb, Gtf2a2, Oaz1, Eif3i, Arl1, Rps21, Ccni, Nap1l3, Gbp3, Gm14419,
Arrdc3, Hmgn2-ps1, Hnrnpa0, GM3601, Ifit3, Map7d2, Iscu, Lpgat1, Rpl36al, Cnksr2, LOC630855, Golm2, Ddit4, Rps16-ps2, Pls3, Rgcc, Gm6402, Rab6a, Snrpe, Ube2e1, 1200015M12Rik, Zfp931, Tspyl1, H2-D1, Rps13,
Manf, Cd52, Nckap1, Vapa, Rps15a, Gnal, Syt4, Prxl2a, Gm14326, Slco1c1, Creg2, Rpl17-ps10, Fkbp3, Akr1a1, Hsp90b1, Rps12, Marcks, Prdx1, Ywhae, Igtp, Pgm2l1, Rhob, LOC100503055, Ddx17, C1qa,
Dmxl1, Vim, Cox17, Ptges3, Dynlt3, Sat1, Tgtp1, Ifit1, Tab2, Fau, Hnrnpul1, Ndufa6, Calm1, Rps20, Fcer1g, Ubqln2, Rpl6, Ifi27l2a, Pnma8b, Rps27rt, Gstp1, Cd9, Ubxn4, Rpl17, Tmem14a,
Ctss, Nr4a1, Hdac11, Vdac3, Rpl15, Irgm1, Micu3, Gh, Naca, Gm14288, Polr2g, Zfas1, Fam171b, Park7, Camk2n2, Ppp1cb, Romo1, Pam16, Grn, Sumo2, Eif3f, B2m, Nae1, Tmem8b, Ubc,
Arhgap44, Eef1b2, Tbca, Sar1b, Rps8, Tceal9, Apod, Ubl3, Hexb, Ppp2r2c, E430024C06RIK, Srp14, Gm10269, Synpr, Eif1, Gja1, Bex1, Sox2, Lamtor5, Htr2c, Usp18, Tuba1a, Gm8203, Cog7, Psma2,
Mff, Iigp1, Ndufs6, Hint1, Gpx1, H1f2, Rps28, LOC100504949, Rps7, Fnbp1l, Rps29, Gm5805, Gabra1, Hsp90aa1, Luc7l3, Mettl9, Cdk2ap1, Eid1, Aco2, Rpl27a

Down-regulated or lower (280):
Golga7, Cfl2, Atp1a2, Gm4596, Pdha1, Chchd2, Aldoa, Atp1b1, Slc4a10, Tpi1, Ackr1, Myo18a, Pld3, Gabarapl1, Nsg2, Vdac2, Tkt, Lmo4, Pgam5, Prxl2b, Sv2a, Saraf, Efhd2, Slc12a5, Atp6v0e2,
Rheb, Plp1, Ppp2r1a, Dmxl2, Stk25, Hnrnpdl, Asah1, Pabpn1, Tecr, Ywhah, Gpm6a, Fat1, Lrp11, Omg, Akap11, Dync1h1, Atp5f1b, Larp4b, Ndufs2, Fam81a, Gabra6, H3f5, Sv2b, Pcp4l1, Brk1,
Gm13430, Rasl11b, Syt11, 9630010G10Rik, Tmem181b-ps, Mt1, Hmgcs1, Dctn2, Dbp, Ctnnb1, Nudt3, Rpl36a, Snap91, Exph5, Ppp1cc, Rnf187, Vdac1, Cst3, A230058F20Rik, Kcnab1, Cbln1, BC005537, Scg3, Ubb-ps, Pkm,
8030445P17Rik, Pgk1, Rabac1, Atp5f1a, Mat2b, Stmn4, Ckb, Acot7, Hpcal4, Camk2n1, Gm13363, Tspan3, Unc80, Rab3a, Lamp5, Uqcrb, Trf, Arln, GM19420, Ndufa9, Ddx3x, Dync1li2, Aatk, Myl6, Dstn,
Fbxw7, Cck, Nars1, Gm10293, Pak1, Mt2, Mobp, Atp5me, Cox7a2, Gabrb1, Pam, Ntsr2, Stmn2, Tuba4a, Hspd1, Csrp1, Rps11, Cep19, Atp5f1e, Gpm6b, Cnih1, Ewsr1, Fam168b, Rtn1, Rtn3,
Kcnk1, Lratd1, Lamp1, Atp6ap1, Ociad1, Rpl38, Hnrnph1, Pcp4, Pgam1, Ube2d3, Stmn1, Mpc1, Smim13, Ank, Actr3b, Sytl2, Cpe, Chn1, Vcp, Nrsn1, Cd81, Caln1, Pura, Gpr37l1, Cspg5,
Cox6a1, Hba-a2, Rpl22l1, Calm2, Ndufs8, Enpp5, Pip4p2, Gpr37, Sh3gl2, Tpt1, Extl2, AW549877, Scg2, Itpr1, Sqstm1, Zbtb18, Rpl3, Haghl, Psap, Actb, Uqcrh, Tspyl4, Tspan13, Hbb-b1, Mef2c,
Serinc1, Mal, Srp9, Got1, Sst, Mir124-2hg, Calm3, Smim48, Gdi2, Plekhb1, Psmb5, Ldha, Apoe, Pfkm, Azin1, Cox6b1, Psmd8, Cox4i1, Sult4a1, Ghitm, 5031426D15Rik, Dennd5a, Fus, Psmc5, Negr1,
Ncald, Tppp, Snrpn, Atp6v0c, Eno2, Atp6v1b2, Ly6h, Lamtor3, Emc10, Pebp1, Mdh2, Laptm4a, Slc30a4, Uqcr11, Gm4076, Gria2, Fbxo9, Atp2a2, Gpi1, LOC100503721, Tmx2, Maged1, Cntn1, Ttr, Fabp7,
S100b, Ca2, S100a5, Atp6ap2, Prkce, Timm13, Actg1, Gm8225, Map1lc3a, Cadps, Slc2a13, Capza2, Cdk16, Btbd10, Mmd, Sirt3, Prkcb, Rac1, Bcas1, Psmd14, Gapdh, Lamtor1, Psmc3, Ppia, Taldo1,
Set, Khdrbs3, Nbea, Chgb, Tspan7, Srsf5, Atp5pf, Atp1b3, 1110018F16Rik, Bex2, Atp6v1a, Ppm1e, Sybu, Glul, Rplp1, Ppp2ca, Eif4a2, B230337E12Rik, Pla2g7, Elovl5, Qdpr, Atp5f1d, Stmn3, BC094435, Matr3,
Cfl1, Ndufa13, Eef1a2, Oaz1-ps, Cops9
